Gene set: MCF7 JNJ-7706621 1ΜM 24H
Species: Homo sapiens
Database: Enrichr library Sciplex Drug Perturbation Signatures 2025
Set type: genes differentially expressed after treatment with a drug or compound
Resource: https://jaspar.elixir.no/

Up-regulated or higher (498):
LRP11 RPS6KB1 FKBP8 RAB11FIP1 CENPB PTK2 BRF1 SEPTIN9 PCNX1 PRNP CCDC137 UBE2I AKIRIN2 DSPP SCAF4 ADISSP HNRNPC TMED5 PPP1R7 SUCO ARL6IP1 CHEK2 SLC37A1 DNAJC13 RHOBTB3
POLG2 ACTG1 SPTBN2 SERF2 RAP2C PIP5K1A EIF3H ACLY VTI1A UBE2M PPP1CA CXXC5 OXR1 METTL2A SP3 DNAJC11 TTC3 ELMOD3 ABAT TUBA1A KSR2 BAG5 KPNB1 GNA13 VAV3
ENOSF1 MTG2 MTSS1 IQCN RAB10 SAPCD2 STRN ACBD6 CHMP2B OSGIN2 PDE7A NPM1 JUP NPNT CUEDC1 ASCC1 METTL16 NELFA SCAF11 CENPF NHSL1 AK3 PHLPP2 LMNA RDX
ERGIC3 HP1BP3 PRKAR1B ARID2 KIF21A PSME4 GCH1 GPR137C RNFT1 TTC28 RUFY1 RAPH1 LUC7L TOM1L1 CNOT1 CYB561 SLC6A14 USP32 HSP90AA1 ST13 MZT2A MYL12A GLCE DPYD NR6A1
NDUFV1 PDS5A ERC2 ZNF106 HECTD4 AFF4 SKIL DMXL2 PLCB1 PTMS LNX2 UBXN2A SRSF2 DDX42 PLCXD3 YBX3 MLLT3 ZKSCAN1 CDC27 ADIPOR2 ZRANB3 EIF3D UBE2V2 PRKAR2A AEBP2
SLC7A6 PDE8A WASHC4 S100A10 MACROD1 ANO6 ATP6V0D1 QRICH1 BIRC5 LSG1 GLCCI1 PRXL2A KPNA2 SFXN1 OSBPL2 MIB1 RNGTT QSER1 SNRPB ATG5 FZR1 REEP3 HNRNPA2B1 NR1H2 CHCHD3
ROCK1 ATRX SMG7 DOCK9 AFTPH RHOD PAN3 GREB1L RYBP HACL2 ZNF431 BICDL1 PRSS23 INTS2 TOP3A H2AC6 CEP290 CENPE SETDB1 SENP5 RAD51B STX16 NFE2L1 GNAS GART
ACAP2 CRK PRKAR1A KRT18 PPIP5K2 ZHX3 BMPR2 PALS1 KCTD20 RTN4RL1 PI4KA UBE2O DFFA AFF1 GNB5 ALCAM MTPN ZDHHC14 YTHDF1 LLGL2 TUBD1 EMC3 PACS1 PTPN21 FLOT1
PITPNA PER2 RPS14 PHF21A EDRF1 PITRM1 RPL28 MADD USP48 LMX1B DST EPB41L1 MTREX WARS1 DNMBP JADE2 WAPL SESN1 ARHGAP12 RAD51C TPX2 ABI1 VEZT SPTAN1 AP4S1
ANKRD17 MDH2 RPL19 TRIM37 SLC26A2 DNPEP SLC35E1 ZNF804B RAB20 SMIM44 FLII RABEP1 ZNF142 DOP1B FBH1 CKAP5 CDCA4 LONRF2 ERBB4 PTPN1 NOTCH3 LGALS3 DNA2 FBP1 USP8
VEGFB DNM1 DNAAF9 YBX1 PPM1D ELOF1 TOB1 EZR DDX10 DDX17 ATXN7 ADAM17 EEIG1 PRPF40A ANKRD50 CSDE1 TAGLN2 UXS1 SLC25A25 SEMA3F TOP2A LOC112694756 KRT8 TSC22D2 TBC1D9
EML4 LPP HDLBP ZFYVE21 SLC25A1 BCL2L1 KIF14 PPM1E ITGAV TMEM164 MLXIP SIKE1 APPBP2 CACNG4 CHURC1 SLC25A24 PHF20 SYTL5 CNNM1 CAV1 PRR11 TRAFD1 ZBTB4 TRAPPC12 RBM4B
NKTR CPLANE1 R3HDM1 DDX3X SPOPL CELF1 GRHL2 ZNF652 PPP6R3 SPPL2A PARD6B SPG7 TINCR NAA40 PHC3 EIF2AK1 TMSB10 GOLPH3 ADRA2C PPM1H FAM222B PFN1 GFUS EIF3E AKR1A1
BICD1 STARD10 SH3BP5 NDUFS1 EEF1A2 TPI1 LARGE1 TUBB4B RPS11 FKBP2 NRF1 TNRC6C IBTK CTTN CDK7 ZMYM5 NPEPPS NUCB1 DIDO1 DPP7 SASH1 MAP3K3 RAP1B UBE2D2 ZFAND3
MACROD2 RPS7 MYCBP2 LMAN2 SPAG9 LDLR PPP1R10 PRDX5 ABR KIF5B NRCAM SRGAP1 IRF2BPL TUBA1C CUL7 HNRNPR SKP1 TRAPPC13 CMBL ATP1B1 MORF4L2 CCDC47 TRIM28 NR2F2 ATXN2
NAA50 UBA1 MED13 PSMA7 APOD STT3B MXD4 ANXA2 EP300 SULF2 U2SURP SARAF PCDHB16 ATP6V1C1 TRIM56 LARP1 FAM174B STIL MDM4 WNK1 TFAP2A LMNB1 TSPAN15 ANKS1B TEX14
CTNNA3 LONP2 MEIS1 UGDH TIAM1 ATOSA CCT5 NCAPH RSL24D1 H3C4 GTF3A MGP KEAP1 UBR5 UBE2R2 MYH14 MACC1 GYS1 TMED10 ARHGAP5 ERO1A TAF4 RPL27 EFR3A HSCB
SDC4 SAMD12 DDB2 ACER3 RAP1A RPL23A TKT STAP2 ZNF217 CAPRIN1 DCAF12 RBM47 SLC19A1 DSTN PPFIA1 MRPL13 WDR45B SF3B3 DYM NELFCD CMTM4 MYOF UBC POLR2A KIF2A
ST6GALNAC2 AKAP8L ADAM15 POU2F1 SSR1 RPLP0 RAB31 TUBA1B ITPKC RPL7L1 CC2D1A NUDCD1 UVRAG SMURF2 CLIC1 MRPS10 PEBP1 UBAP1 RHOC ZC3HAV1 HAGH CEP135 LITAF CORO1C NUDT19
HSPB1 RAD23B BACE1 VASP EP400 PLIN3 GOLM2 HECW2 RAB1A UBXN4 PKM PPP3CA PPP1R13B VPS72 NIBAN2 MAP4 STK40 SLC44A2 SPATS2 SMURF1 UBL4A EIF2S1 KAT6B

Down-regulated or lower (499):
IFITM3, ERC1, MARK3, PTPRK, MLLT10, TCERG1, THADA, PLEC, ARHGAP10, WWC1, GNAQ, ZC3H14, SIL1, TM7SF2, SPPL3, ARL8B, STX8, RALGAPA2, ECPAS, REEP5, KMT2E, CCDC6, NOS1AP, PKP4, ORC3,
HCFC1, SRBD1, GLG1, TET2, EXOC4, RPL32, TNRC6B, ATP6AP1, ZNF33A, JARID2, BCAS3, LYPD6B, RPL7A, SLC43A2, MALRD1, EMSY, ENO1, LPCAT1, KDM6A, FRYL, PLK2, SORCS1, SLC39A6, NCOA2, MAPK8,
YWHAB, TRAF3, SMIM14, TACC2, REV3L, ITGB6, NEMF, ZMYND8, NSMCE2, TMC4, MAP4K5, FTSJ3, RPRD2, EIF4G3, CABLES1, NCOA1, NCKAP5, MGMT, PRKCZ, TMED9, KMT2C, EXOC3, GOLGA4, BMP7, ICA1,
TARBP1, FUS, MGA, PTPRG, NECTIN2, ZFP36L2, GSE1, ATP9A, CD99L2, IQGAP1, RERE, DHX9, PATJ, ASTN2, ACIN1, RPS15, ADAMTS19, TASP1, NFIB, PTPN14, TAC4, RTN4, MIS18BP1, WASHC5, ATAD2,
MYO9A, RBPMS, RPS4X, ABHD18, OLA1, KCNK6, TFDP2, LRCH3, SERINC3, ARL15, CYBA, PGR, RPRD1A, TCF7L2, TP53, GRB2, SLC38A1, SSR2, SIDT1, ARID4A, RRBP1, RMND1, PDSS2, BRIP1, NSD2,
BBX, RPL36, FBXL18, DMXL1, CLSTN2, EXT1, ZNF91, FANCI, HDGFL3, DPH6, EHBP1, STK4, RPL12, RNASE3, AMZ1, PLXDC2, SERPINA2, XPO1, NUP214, SEMA3C, SLC9A7, DLG5, HNRNPD, SYNE2, TPR,
TOP1, AP3B1, NIPAL2, ACTN4, RPS12, PSPC1, UBL3, FBXL17, PPIG, DGKD, ABHD3, IGFBP4, SUCLG2, HIPK2, PICALM, DNAJC1, FBXO11, CHLSN, MAPK9, MEGF9, DMWD, STRBP, PTPRJ, SBF2, COBLL1,
RASAL2, RACGAP1, GREB1, MAP3K20, VWA8, ATG10, SLCO3A1, DKK1, SHISA9, STIP1, TPM4, SNX29, ALMS1, TRIM14, MMS19, HSP90B1, PSMB7, PITPNC1, MGAT4A, DPM1, JMJD1C, RPS6KA5, GATA3, ATE1, CLIP1,
HMGN1, CELSR2, KIF13A, RBM3, PAWR, HIVEP3, HUWE1, POGZ, CDK13, COXFA4, NCOA3, MLPH, PIGU, RBM6, ESYT2, ENPP1, KMT2A, RPL11, SCD, AOPEP, AVL9, INPP4B, ACSL3, CD46, RBM39,
RERG, CPSF7, VPS51, COMMD10, PHF14, SIPA1L1, KLHDC10, PARP14, SLX4IP, RIMS2, TGFB2, ROCK2, ESR1, SH3D19, RPS18, PDZD8, RC3H1, TXNIP, CALR, LARP1B, RPL6, CALCR, ITPRID2, KYNU, PAFAH1B1,
SRSF10, PTBP1, SPIDR, SYT1, TENM3, VAPB, FANCA, GRID1, MUC1, CANX, ITGB4, ATP5F1E, AGAP1, PPP1R12A, ZFHX3, TRIP12, LAPTM4A, SPTLC2, UBE3D, TRA2A, RPL36A, XPC, CENPK, GPATCH8, MAP7,
HERC1, CLTA, FGF13, AHNAK, RPS21, ELOVL6, TBL1XR1, ADCY1, FOXP1, MEF2A, NRG3, RPL30, BTBD9, PMEPA1, ANK3, REPS1, SMCHD1, TULP4, RPL37A, AGR2, XYLT1, MKI67, GPATCH2, RPL31, WAC,
PPP6R2, STC2, CPA6, UBP1, KDM5B, ZNF83, POTEF, IFT88, LRP1B, SLC24A3, PPDPF, TPM1, DSCAM, DOCK1, EPB41, ACTR10, USP34, THSD4, POLA1, PGK1, R3HDM2, TMEM150C, FAF1, DCAKD, DIP2C,
MKLN1, SMAP1, PRKCE, KDM4C, MYO5A, APBB2, TEAD1, SLC25A21, TLK1, WWOX, PBX1, CD81, ARSG, ZNF148, ZCCHC7, RPL27A, RPS16, EMP2, BCL2, MGME1, EPCAM, EEF1B2, KAZN, SREBF2, ASH1L,
ELF2, TFF1, TAOK1, RPN2, TUG1, CYRIB, SGCG, ZNRF1, TAF2, ZNF704, RPS25, SIPA1L3, CDYL2, NEBL, TTC39B, ABCA12, AREG, RAB2A, PPP2R3C, PARD3, PIGN, ZMYND11, TCF25, TOM1L2, HMCN1,
ATXN1, SPTSSB, TMEM132A, ELP2, CRIM1, PHIP, SMYD3, RPS24, MBTPS1, FBXL20, ARSD, TMOD3, RPS3, TBL1X, EIF4G1, SUPT6H, EMC10, PTPRF, DAD1, KIAA1671, MROH1, CTNND2, ERBB3, NCAM2, DDX6,
H3-3B, CSE1L, COA1, IRS1, IFI6, NF1, CREBBP, NHP2, USP6NL, MAP4K4, CHCHD2, STAM2, DLC1, GNA14, HS3ST3A1, SDC1, LIN7A, FREM2, SFTPA2, AGO2, ARHGAP11B, QKI, GFRA1, MED13L, UCP2,
TRPS1, RPS2, PCED1B, MREG, RPL18, SACK1B, RASSF8, PRKRIP1, UACA, TNRC6A, PCNT, BTN3A3, SDK1, EVL, CFDP1, TAF1, SHANK2, FAM13B, TMEM178B, KRT19, TAPBP, DEPTOR, CNKSR3, MICU2, UPF2,
CTSD, NCOR1, TSC22D1, SCUBE2, ADCY9, SOS2, CUX1, ANAPC16, RPL15, EWSR1, COG5, DCTN4, RABGAP1L, MAML3, ATRAID, MYO16, PSMD12, SPATA17, MYO10, IFI27, BRWD1, RFX7, NRIP1, FOXN3, LRIF1,
WDR43, PARD3B, TRERF1, HECTD1, TGOLN2, NPRL3, ANKMY1, ATAD2B, IGF1R, RNF24, GSK3B, H1-0, MPP2, TANC2, TMED8, SLC4A7, ZNF518A, UBE3C, RPL7, MTDH, RPL35A, SLMAP, ADGRG6, COL4A5
